# Clobetasol propionate_HOP62

Organism: Homo sapiens
Source: Harmonizome dataset Tahoe Therapeutics Tahoe 100M Perturbation Atlas
Set type: drug perturbation
Association: gene-drug perturbation associations by differential expression of gene following drug perturbation
Measurement: gene expression by RNA-seq

Clobetasol propionate perturbation in HOP62 cell line (Tahoe Therapeutics)

Increased expression (100):
FN1, FKBP5, SERPINE1, MT2A, LOX, SH3RF3, TANC2, ABLIM3, PCBP3, FNDC3B, AKAP12, ASAP1, SOD2, AHNAK, ZMYND8, GBE1, ESYT2, FTH1, ALCAM, MYOF, PID1, AKAP13, DNER, FAM13A, SIPA1L1,
IGF2BP2, ANKRD28, LDHA, RBMS3, MT1X, TSC22D3, MT1E, CD109, SDK1, STXBP5, HIPK2, SSBP2, ERRFI1, PCNX1, TNS3, PALM2AKAP2, LPP, RNF220, PPP2R2C, RERE, UBE2E2, PTPRG, ZBTB38, HIF1A, LDLRAD3,
IRS2, ADAMTS9, TMX4, PTPRM, IRAK3, FGD4, TRAM2, EFNA5, EPAS1, JAK1, MED13L, PRKCE, RUNX1, ACSL1, ABCA1, PHF21A, LTBP1, SLTM, CCND3, BIRC3, TMTC1, GOLGA4, LAMB1, PAG1, ASAP2,
UBE2E1, PLOD2, BCL2L1, DIP2C, JCAD, BCAT1, ANGPTL4, CUL4B, SETD5, GPC6, TBC1D8, PRKDC, PHKB, EPS8, METTL15, PRELID2, MAPK14, ARMC8, HIP1, COL6A3, CANX, TAF15, JPH2, DENND3, RPL7

Decreased expression (100):
- VIM (vimentin)
- CD44 (CD44 molecule (IN blood group))
- DCBLD2 (discoidin, CUB and LCCL domain containing 2)
- SIPA1L3 (signal induced proliferation associated 1 like 3)
- GAPDH (glyceraldehyde-3-phosphate dehydrogenase)
- EXT1 (exostosin glycosyltransferase 1)
- TRIO (trio Rho guanine nucleotide exchange factor)
- UACA (uveal autoantigen with coiled-coil domains and ankyrin repeats)
- KCNMA1 (potassium calcium-activated channel subfamily M alpha 1)
- NDRG1 (N-myc downstream regulated 1)
- CDH13 (cadherin 13)
- PDE10A (phosphodiesterase 10A)
- CXCL8 (C-X-C motif chemokine ligand 8)
- STC1 (stanniocalcin 1)
- ELL2 (elongation factor for RNA polymerase II 2)
- IGFBP3 (insulin like growth factor binding protein 3)
- CDCP1 (CUB domain containing protein 1)
- COL6A2 (collagen type VI alpha 2 chain)
- ITGA2 (integrin subunit alpha 2)
- JARID2 (jumonji and AT-rich interaction domain containing 2)
- RFX8 (regulatory factor X8)
- PTMA (prothymosin alpha)
- COL5A1 (collagen type V alpha 1 chain)
- APBB2 (amyloid beta precursor protein binding family B member 2)
- PHLDA1 (pleckstrin homology like domain family A member 1)
- IL1RAPL1 (interleukin 1 receptor accessory protein like 1)
- DTNA (dystrobrevin alpha)
- NAV1 (neuron navigator 1)
- ITGA3 (integrin subunit alpha 3)
- IGF2 (insulin like growth factor 2)
- EGR1 (early growth response 1)
- CALM1 (calmodulin 1)
- TM4SF1 (transmembrane 4 L six family member 1)
- COL6A1 (collagen type VI alpha 1 chain)
- CCND1 (cyclin D1)
- LAMB3 (laminin subunit beta 3)
- MYO10 (myosin X)
- INHBA (inhibin subunit beta A)
- SMAD3 (SMAD family member 3)
- ACTN4 (actinin alpha 4)
- RASA3 (RAS p21 protein activator 3)
- TENM2 (teneurin transmembrane protein 2)
- ANTXR2 (ANTXR cell adhesion molecule 2)
- AFF3 (ALF transcription elongation factor 3)
- IL1B (interleukin 1 beta)
- SLC5A3 (solute carrier family 5 member 3)
- MAP1B (microtubule associated protein 1B)
- GRB10 (growth factor receptor bound protein 10)
- RAI14 (retinoic acid induced 14)
- LOXL2 (lysyl oxidase like 2)
- IGF1R (insulin like growth factor 1 receptor)
- TUBB6 (tubulin beta 6 class V)
- NGLY1 (N-glycanase 1)
- ACTG1 (actin gamma 1)
- TNNC1 (troponin C1, slow skeletal and cardiac type)
- COL7A1 (collagen type VII alpha 1 chain)
- SPOCK1 (SPARC (osteonectin), cwcv and kazal like domains proteoglycan 1)
- SHB (SH2 domain containing adaptor protein B)
- SEMA4B (semaphorin 4B)
- CFAP20DC (CFAP20 domain containing)
- RASSF8 (Ras association domain family member 8)
- PPARD (peroxisome proliferator activated receptor delta)
- KPNA4 (karyopherin subunit alpha 4)
- BRIP1 (BRCA1 interacting DNA helicase 1)
- IER3 (immediate early response 3)
- P4HA2 (prolyl 4-hydroxylase subunit alpha 2)
- CADM1 (cell adhesion molecule 1)
- VEGFC (vascular endothelial growth factor C)
- PLAUR (plasminogen activator, urokinase receptor)
- ABL2 (ABL proto-oncogene 2, non-receptor tyrosine kinase)
- DLG1 (discs large MAGUK scaffold protein 1)
- BHLHE40 (basic helix-loop-helix family member e40)
- GLIS3 (GLIS family zinc finger 3)
- PITPNC1 (phosphatidylinositol transfer protein cytoplasmic 1)
- RNF24 (ring finger protein 24)
- IL11 (interleukin 11)
- NR3C1 (nuclear receptor subfamily 3 group C member 1)
- MRPS6 (mitochondrial ribosomal protein S6)
- GNAS (GNAS complex locus)
- BTG1 (BTG anti-proliferation factor 1)
- SAMD4A (sterile alpha motif domain containing 4A)
- SYNJ2 (synaptojanin 2)
- CAPN2 (calpain 2)
- YWHAZ (tyrosine 3-monooxygenase/tryptophan 5-monooxygenase activation protein zeta)
- VEGFA (vascular endothelial growth factor A)
- LOC112694756 (uncharaterized LOC112694756)
- KHDRBS3 (KH RNA binding domain containing, signal transduction associated 3)
- RAP1B (RAP1B, member of RAS oncogene family)
- AXL (AXL receptor tyrosine kinase)
- SPRED2 (sprouty related EVH1 domain containing 2)
- NALF1 (NALCN channel auxiliary factor 1)
- LAMA4 (laminin subunit alpha 4)
- PFKFB4 (6-phosphofructo-2-kinase/fructose-2,6-biphosphatase 4)
- RABGEF1 (RAB guanine nucleotide exchange factor 1)
- MYO9B (myosin IXB)
- JUN (Jun proto-oncogene, AP-1 transcription factor subunit)
- PPFIBP1 (PPFIB scaffold protein 1)
- PLEKHG4B (pleckstrin homology and RhoGEF domain containing G4B)
- IQCJ-SCHIP1 (IQCJ-SCHIP1 readthrough)
- SLC4A7 (solute carrier family 4 member 7)
